# Cell-essential genes in KINGS-1

Organism: Homo sapiens
Source: BioGRID ORCS
Library: Human CRISPR Library v.1.1 (CRISPRn, knockout, Cas9)
Format: Pool, negative selection
Genes scored: 17995
Analysis: BAGEL
Hit criterion: Score.1 (Bayes Factor) > 0.0
Study: Behan FM (2019), PMID 30971826

Genes with a Scaled Bayesian Factor (BF) greater than 0 were identified as fitness genes (hits) for this cell line in this CRISPR screen. The modified BAGEL analysis computed gene-level BFs by the sgRNAs by averaging them instead of summing them. A 5% FDR threshold was used.

Hits (1547):
AMY1B USP17L5 TIMM9 EIF3I PMPCB CENPK CPSF3 MED11 TUBGCP4 RPL8 GPX4 CENPM OSGEP CCT8 DBR1 VPS25 ABCE1 XAB2 POLR1F POLR3B MARS1 RHEB CKAP5 DDX47 SPC25
HNRNPL CDC7 DDX54 ALG2 POLR2B SCFD1 RTF2 EIF3F YARS1 VCP UBL5 UBE2I UBA52 TRAPPC3 THOC2 TBC1D3F SS18L2 SRP54 SRP19 SNRPG SNRPF SNRPE SNRPD3 SNRPD1 SNRPA1
SMU1 SF3B5 SF3B3 SF3B6 SF1 SBDS SARS1 RUVBL2 RPSA RPS7 RPS4X RPS3 RPS29 RPS28 RPS23 RPS21 RPS20 RPS19 RPS18 RPS15A RPS15 RPS14 RPS12 RPS11 RPL7A
RPL7 RPL5 RPL38 RPL37A RPL36A RPL34 RPL32 RPL31 RPL30 RPL3 RPL27A RPL26 RPL23 RPL21 RPL19 RPL18A RPL17 RPL15 RPL11 RGPD6 RAN QARS1 PUF60 PSMB3 PSMA6
PSMA3 PSMA2 PRPF38A PRPF31 PRPF19 PRMT1 PRELID1 PRAMEF6 POLR3A POLR2K POLR2F POLR2A PHF5A PHB2 PHB1 PFDN6 PCNA NUTF2 NPIPA5 NOP58 SNU13 NARS1 MED6 MAD2L1 LSM5
LSM3 LSM2 LRR1 LONP1 LCE1E KIF11 IARS1 HSPA9 H2BC7 GRB2 GGPS1 FAM86B1 ERH EIF4A3 EIF3B EIF3A EIF1AX EEF2 EEF1A1 DTL DHDDS DAD1 CSE1L CRNKL1 COPB2
CDK1 CDC27 CCT6A CCT3 CCNK BCL2L2-PABPN1 BANF1 ATP6V0D1 ATP6V0C ATP2A2 ARL2 ALG1L1P ACTR10 ACTL6A SRSF1 RPA3 RPA1 EPRS1 EIF2B2 CDC16 USP39 TSLIG1 SKP1 POLD1 ERCC3
POLR1B RPL12 CCNA2 RPS8 PSMB4 TUBG1 ESPL1 BIRC5 ATP6V1A YBX1 RPS16 RPLP2 TOP2A RPLP0 NSF NAA50 NEDD8 HAUS4 RRM1 RPL13 NCAPD2 LSM7 FAU LYRM4 PSMC3
NOP56 NOP16 SUPT6H NRDE2 GINS2 COPB1 ARMC7 RSL24D1 KIF23 ANAPC1 PPIL2 DYNLRB1 AURKB PSMC4 UFD1 GPN1 DARS1 TBL3 WDR75 NIFK EIF2B5 NAT10 CIAO3 RPS5 DYNC1I2
RPL36 RPP21 RPF2 RRS1 HARS1 ATP6V1C1 GTPBP4 RRN3 PSMD12 EIF4E SUPT5H CTDP1 PSMC6 GPN2 AARS1 HAUS5 DMAP1 VARS1 WDHD1 VPS28 TONSL SUPT16H EIF2B4 WDR43 NCBP2
ANAPC10 SRSF3 TSR2 PSMA5 NCAPH PSMA7 TP53RK MET PAFAH1B1 TPT1 BUB3 SRSF2 ECD FERMT2 MED4 MDN1 SDE2 KIN UTP6 MAK16 ALG11 FBXO5 TRMT112 SMC4 ISCU
RPL6 DNAJC9 PLK1 MYC RBMX PPWD1 GINS1 ALDOA SRSF7 TCP1 H2BC3 ARFRP1 MCM7 PTPN11 NCBP1 TUT1 SF3A3 UBTF HAUS1 ZPR1 PSMB5 LARS1 POLR2D RPL10A DDX49
INTS11 WDR33 U2AF1 PAK1IP1 PRPF8 PRIM1 EFTUD2 SNW1 MTOR CHMP4B RACGAP1 ACTR2 PSMG4 NCAPG EFL1 COG3 RBX1 RAD51 CDC23 NAA15 MZT1 SACM1L TARS1 GAPDH GABPA
DDX18 FCF1 PDPK1 POLR2G RPLP1 WDR77 GTF2A2 DDB1 GINS4 TICRR PSMA1 NUP85 CHMP2A MFAP1 MCM6 FARSB RANGAP1 CLP1 NAPA RPL24 PRELID3B UBR4 AQR CDC45 SEH1L
NUF2 SNRNP200 GTF3A ABCB7 DKC1 NVL TTC27 PSMD6 LUC7L3 NSL1 CDK7 CDK9 DIMT1 RBMXL1 RPS13 HEATR1 KIF18A SRBD1 TMED10 ELAC2 SART3 NAA38 ELOB RPL18 EIF5A
RPS27A TOP3A SNRNP25 TUBA1B EIF3D SNRNP27 CARS1 NUBP1 POP1 VCY THOC5 SF3B1 CTCF SNRPD2 RSL1D1 PPAN PMF1 RACK1 HSPA8 TUBB TUBGCP3 DDX21 KRTAP5-10 ANKLE2 COPS5
LTO1 CIAO2B ATXN10 RPL13A ALG1 HJURP CPSF2 RRP12 ITGAV EIF3M POLR2C PSMD3 ELOC GOSR2 CPSF6 PNO1 NEDD1 HAUS7 HDAC3 RPL7L1 SPDL1 POLR2E RAC1 TUBGCP2 DHX37
H2AC17 SAE1 KARS1 DUT PPIL4 XRCC6 UBE2N LSM4 PREB DDOST TRAPPC1 PSMD11 UPF1 NUP88 SPRTN CDC123 PSMB2 RBBP4 PRMT5 BRF2 PDCD11 BMPR1A CDK2 FARSA CENPW
PSMB7 COPG1 PGGT1B PES1 COPZ1 CWC22 RPL28 PPP1R7 GOLGA6A RAB1B KAT8 PPIA DDX20 EIF3G CDC20 RPL23A SOX2 BRF1 H2AC14 AGAP7P UXT XRCC5 EXOSC6 RPP38 WDR70
EIF6 CCND1 SNF8 TOMM22 MPHOSPH10 SSRP1 SYS1 RINT1 TRAPPC8 RFC5 ARIH1 TIMM10 MMS22L AAMP GTF2E1 UBA2 LAS1L IMP3 CENPN SRP68 UTP20 SSU72 DHX9 RCL1 TAF1B
ACTB CHEK1 PRPF38B ATP6V1B2 PFDN2 RPA2 SEC13 UTP15 ATP6V1E1 RPL4 ITGB5 CENPC CPSF1 RPS24 TSR1 POLR3F PFDN1 INTS9 CCNH IGBP1 NUDT21 ELP1 COPA TBCB DONSON
EIF2S3 RPF1 SNUPN WDR46 ACTR8 UPF2 CCT7 729574 POLR2I SMG6 NUP155 MED31 CDT1 GRPEL1 NRF1 CPD POTEM SLC35B1 RABGGTB SF3B4 GTF2B BUD23 WARS1 URI1 TXNL4A
RPS9 RNMT PPP1CB EIF1AD DDX10 CCT2 SPOUT1 PPP2R1A MCM2 SPCS3 PWP2 POLR3C PAM16 RPL14 MEPCE KPNB1 GTF2E2 EXOSC7 DDX59 DHX33 DHX15 GTF3C2 TBCD GARS1 CDC73
CCT4 RAE1 MED28 WDR12 ETF1 EIF5 EXOSC9 SF3A2 TAF6 UTP18 POP5 PYROXD1 EIF3CL UBA1 HCFC1 CDC5L ABT1 DHX16 MIS12 TRNT1 MED22 WDR3 THAP1 LTV1 VIRMA
COPE TUBGCP6 PCBP1 NOL10 IPO11 MIX23 TRAPPC11 DSN1 USPL1 TOP1 PABPN1 TSG101 RPAP1 TAF1C CHMP7 PSMD13 NUP133 CLNS1A SNAPC2 NKAP TRMT5 CDC37 NUS1 BMS1 U2AF2
SAP18 RRM2 SPC24 MTREX EIF3J XRN2 DYNC1H1 YJU2 DDX52 PRPF4 RRP1 RPL27 INTS4 DPH3 LCE1A LCE2B SMC1A DNMT1 RNF113A WDR18 POLE2 EXOSC4 FNTA UTP11 MLST8
WDR36 PSMB6 H2BC9 H2BC4 ERVW-1 THOC3 PSMB1 TNPO3 GNL3 NSA2 POLR2L GTF2H2C NPAT NOP14 PSMC1 SKA1 SDAD1 PDCD7 SON MCM5 TFIP11 YAE1 HAUS3 PSMD14 LAMTOR3
RFT1 NOL6 TOMM20 CDK6 USP5 UTP25 CRKL NAA20 RBM25 USP10 RPS6 RASA4 LSM11 RBBP6 SNRNP35 PSMA4 CDC42 NELFCD HAUS6 NOC2L SEC61G ARPC3 PPP1R12A POP7 POLD3
DHX8 HNRNPU TTI1 ALG14 VCX2 SLU7 EEF1B2 NPLOC4 RBM17 PHAX UBAP1 GTF3C1 BCAS2 GPI WDR82 GBF1 ZBTB35 RPS10 POLR2H ZNG1A POLR1C METAP2 DDX24 HINFP PSMD1
PMF1-BGLAP GTF2A1 ZNHIT2 USP37 NGDN BOP1 EIF2B3 RPS2 FDX2 MED27 NUCLEOLIN DHX36 WDR24 PGAM4 SNAPC3 SKA3 COG1 TIMELESS EIF2S1 TRAPPC5 BCCIP ISG20L2 DDX27 RFC4 DHPS
CRCP SART1 H2BC15 ATP6V1H CHAF1A RAMAC NIP7 ELP2 ANAPC2 OGT BRPF1 CINP VRK1 POT1 PSMG3 POLD2 ANAPC4 ORC1 TUBA1C RPL35A PPP1R10 PNN ABCF1 SRCAP ILF3
CUL3 ORC6 FAR2 ZCCHC9 STX18 MIOS ATP6V1D PSMD2 NUP93 RPL35 RICTOR POLR3K SBNO1 CFAP298 HAUS8 KRTAP5-7 SNAPC1 NHP2 PGAM1 RBBP5 LSM6 DCTN6 LCE2A URB2 PDRG1
POLE SNAPC4 GTF3C5 INTS7 RNGTT DNAJA3 CSNK2B SYMPK RAD51C IMP4 KRTAP5-6 POLA2 SOD1 ELP5 CSTF3 NOB1 SFPQ BUD31 LCE1F INTS8 KRTAP5-11 EXOSC2 SNRPB POLR3H HNRNPC
NOL7 PCF11 DR1 CENPA EXOSC3 TTC1 MCM10 TRIAP1 SUGT1 TXN BRIX1 MASTL WDR25 WDR1 PSMC2 FEN1 RPTOR TPRKB DCTN5 TAF10 THOC1 TIMM13 YPEL5 EIF3C ATP6V1F
ELP3 GSPT1 ERCC2 RFC3 GPHRA POLR1A CDC6 NUP160 PRPF6 SKA2 NOPCHAP1 TRAPPC2 WWTR1 ELP4 SF3B2 VDAC1 LIMS3 CEP192 PRC1 TIPIN POLR3E SF3A1 SEC62 GET4 NUP214
EWSR1 GFER MCM4 SAP30BP IARS2 RPP14 INO80B CHAF1B RIOK1 NOL9 FAM32A RARS1 EXOSC8 SNRNP70 ORC4 ALYREF INTS3 NCAPD3 H2BC13 TMA16 AKIRIN2 MTBP LIMS4 LIN52 EBNA1BP2
UBE2M ARCN1 RTCB MED21 CCT5 RIOK2 MAX ZMAT2 GET3 SRF RMP64 OSBP NOP9 METTL16 SMC2 TERF1 RNF145 POMP USP36 CEBPZ ZBTB11 EIF3E GTF3C4 KTI12 UTP4
SSX4 RHOQ SPCS2 FBL AKR1B15 SAMM50 DDX41 ACIN1 FURIN CTU1 PRPF18 CDC26 TOMM40 COG2 HSP90B1 COPS2 PLRG1 BUB1 PPA1 CCDC59 KDM8 PISD VHL HAUS2 KANSL2
NOL11 WDR5 MCM3 EIF2S2 NCAPH2 GPKOW RFC2 ATR SENP6 EIF4A1 NMD3 BCLAF1 KRR1 UPK3BL1 PAXBP1 ARPC4 PRKAR1A DCTN2 ANLN GTF2IRD2B YTHDC1 NCAPG2 EXOC1 IFITM3 KMT2A
DOHH RNF20 RRP7A TIMM44 HNRNPK ACTG1 PIK3CA INTS2 DROSHA MED30 ALG8 FSAF1 NDOR1 RAPGEF1 RCC1 BAZ1B H2BC11 AURKA PRPF3 NAA10 FECH MCRS1 SETD1A LAGE3 BNIP1
EIF1 RBMX2 BPTF DNAJC17 VPS18 ZNF335 AK6 GTF2F2 MCM3AP CIAO1 YKT6 SRSF10 BET1 KCMF1 XRN1 KIF14 RPL22 SMARCE1 CDC25B GNL2 KRTAP21-1 HYPK GGTLC2 RNPC3 COXFA4
CNOT9 SLC39A7 H3-4 ZC3H8 UBE2L3 VPS13D PLA2G10 ARPC2 METTL14 PSMD4 HSPE1 NLE1 MYH9 KRTAP5-1 POM121C SOX9 FNTB THOC7 FIP1L1 DSCR4 TELO2 RRAGA DDX56 TUBGCP5 WDR59
NOL12 NUP43 CACTIN TRAPPC13 TBL1XR1 VMP1 UTP14A COX17 UBE2C TRRAP NELFB UBA5 GGTLC1 CNTNAP3B CUL2 RRP9 PPP1R2 FOXM1 DNAAF10 DUXA COPS8 OTOP1 CRCT1 DDX39B IFNA1
METAP1 EXOSC5 NOP10 XRCC3 CTU2 RPAP3 SLC9B1 NELFE INCENP PWP1 ZNF407 NDC80 PMPCA C3orf38 TRIM49D1 SUMO2 TRAIP RPP40 MED29 RTRAF LAMTOR2 NSMCE3 KLRC2 U2SURP BANP
THG1L NPM1 TFDP1 DDX46 DIS3 GEMIN7 TMEM183A ZNF492 ISY1 CENPE CIAPIN1 SYVN1 CTC1 GEMIN5 TGS1 DDX6 BARD1 NOLC1 INO80 GOLGA6B STRAP SYF2 PPP4C GTF2H2 NELFA
SSB TAF1A TPR CCDC86 MOCS3 TTI2 RBBP8 ERCC6-PGBD3 SKP2 HTATSF1 ZFX TOPBP1 OPA1 WDR55 RNF4 RBM8A RPL10 CHMP6 SFSWAP UBE2V1 TXNRD1 TTK RBM39 GPN3 POP4
KAT6A GOLT1B LSG1 GEMIN8 LCE5A AFG2B ZNG1C ELL CDK11A PA2G4 FAM86C1P PELP1 WTAP UFM1 GRWD1 PFN1 RTEL1 RPN1 SNAPC5 EIF4B SMG5 GNL3L KRTAP10-9 KRTAP9-4 NUFIP1
PLK4 EIF5AL1 ARHGEF5 RRP15 SVBP OIP5 UBB AGAP5 UNC50 RPAP2 URB1 SLC25A5 GTF2H1 RABGGTA TEAD1 MT1E HSPA5 NOP2 RBM19 SPDYE1 PPP4R2 LCE2D FRG2C TCOF1 GABPB1
ZNF486 NUP35 CMC1 GTF3C3 MBTPS2 RBM14 RPN2 FANCI ATP6AP1 AATF PCID2 SUPV3L1 MED17 CHCHD4 CHERP NFYB SMC6 PSMD8 COG8 PRAMEF7 POTEI ZNHIT3 SRFBP1 REV3L RPP25L
SGO1 SMG1 EAF1 H2AJ MAEA ANAPC5 PRKRA CENPH IK SRP14 EIF5B SRPRA WBP1 SHOC2 NACA SMC5 BORA HNRNPH1 NUP205 SLBP GTF2IRD2 SRP72 HSBP1 LDHA LIMS1
AFG2A NUBP2 ZCRB1 KAT5 PNKP MED10 ECT2 HYOU1 DPAGT1 DGCR8 GPS1 COPS4 H2BC6 IGLON5 ANAPC11 BRD4 VPS54 POLR1D KANSL3 VPS35 NAPG CHMP3 INTS12 RGS13 FMC1-LUC7L2
LSM10 ASCC3 GINS3 MST1 WEE1 NOP53 ZNF207 TTC4 GAK VBP1 STN1 NUDT16L1 EXTL3 PPT2 SOS1 THAP5 DCTN1 MMS19 BAK1 EIF1AY SRPRB MBTD1 POTED NFRKB DBF4
MTRF1L SLX4 CDCA8 RGPD1 MRPL34 DDX5 NOM1 NDUFAB1 ESS2 ANKRD36 SEC63 PDCD5 CXCL2 ACTR3 EIF3K ACVR1 PPP1CA NUP107 ZNF730 KRT86 TOR1AIP2 ACTR1A TUBB8 PLGLB2 ATP2C1
ADH5 CCNB1 ATP6AP2 BUB1B NUP98 TRMT6 NUP62 BOLA3 LEMD2 MESD NUDT4 GMPPB SPRR2G RUVBL1 HMGA1 PSTK ARL1 WNK1 RAB6A DENR RPAIN FAM156A MAGEA9 CNGA1 LAMTOR4
SNRNP40 EEF1G ARID1A NHERF4 RPL37 UFC1 CLASRP UBE2G2 CD86 SMARCB1 MIA2 KRTAP10-4 COX6B1 CWF19L2 RBM42 E2F1 TMEM258 BOD1L1 CROCC H2BC18 BNIP3 NXF2 CDC40 ARGLU1 COG4
FLCN DMRTC1 TUBG2 MYBBP1A ALG13 ADAT3 TBC1D5 DDX11 CEP290 ANKRD65 LAMTOR1 POLA1 FXN PGK1 PTAR1 TLK2 RIC1 SRP9 PSMG2 MAD2L2 TPI1 SCG5 MAPKAP1 NAA25 TSEN2
AQP7 PFDN5 FAM25A CNOT1 KRTAP5-8 ZNF98 ZC3H11D TUBA3D SSX3 SMARCA5 FKBP1A ZWINT USP8 TIMM29 LIN54 CENPL FANCM GABARAP GNA13 UBE2NL ARHGAP11B H2BC17 NOTCH2NLA EGR2 HSD3B1
KRTAP19-6 PRDM10 AFG3L2 RFC1 YWHAZ B3GALNT1 NASP DSCC1 EXOSC1 SLC25A38 IMMT RSPH10B2 KRTAP4-11 SNAPIN ARHGAP5 CTAG1B TSEN34 HSCB ZNF85 VPS41 PRPF40A ADAR TSEN54 VPS53 HMGB3
CSK FGFR1OP2 C19orf53 RMP24 ATM SPRR1B PARL RNF103-CHMP3 VPS16 ELK1 PAF1 BTF3 RPP30 NUMA1 POM121 MIS18BP1 NUDC TOX4 RAB1A UROD NCSTN TANGO6 KRTAP5-3 RPE KIFBP
SFTA2 SSX4B PPP1R15B SEM1 TADA2A PIGY TM9SF3 XAGE3 DYNLL1 KATNB1 MRGBP TAF1 VPS52 XYLT2 ANTXRL PSG6 H3-3B MALL RBM45 FAM133B IL9R VCL KRTAP9-6 SCAF1 KRTAP12-4
CSTF1 ZNF141 RPS19BP1 NBAS DRD5 URM1 AGR2 HNRNPF H2BC8 ZBTB17 GLRX VCF2 MRPS5 ODF1 INTS1 SCARF1 TACC3 TAF2 MYO1G HNRNPA1 CSNK1A1 WDR7 CMTR1 COG6 CNOT3
DDX1 ALG10B DNAJA1 UBC ZNF320 PRP4K BUD13 NUP42 CRIPTO H2AC12 SUGP1 ACTR3C LANCL3 CLSPN H3C11 PNPT1 ARHGEF3 PIK3CB NOC4L MELK ZC3H13 TAF7

Cells: KINGS-1 (Astrocytoma Cell Line)
Setup: Timecourse, 14 Days
Phenotype: cell proliferation
